Organism: Mus musculus
Source: KnockTF
Method: differential expression after knockdown or knockout of a transcription factor or cofactor; direction is not given

Most changed genes, in the source's order (500):
Asb2, Zcchc18, P2rx5, Adamts15, Dmrta1, Hrh2, Fam187b, Pgm5, Aoah, Tmem177, Slc37a4, P2rx2, C1rl, Ptrh1, C030037D09Rik, Tex21, Vsig1, Mmrn1, Tenm1, Fbxo48, Tlr2, Fancb, Pdzrn4, Abcb4, Cyp2j9,
1700047L14Rik, Zfp790, Trim10, Ca2, Kcnv2, Zfp324, Nat8l, Sstr5, Tex29, Ptk6, Suox, Clec4e, Kcng3, Klra2, Synpo2, Scn3b, Loxhd1, Ly6g5b, Nr2f1os, Pcdhgc3, Kcns2, 1700105P06Rik, Slc14a1, Lrg1, Cilp,
1700030J22Rik, Faim2, Slc35f3, Pck1, 4933430H16Rik, Crhr2, H2-Q6, Fbxo40, Osm, Adra2b, Parp10, Itgb1bp2, Zfp647, Bcl6, Lmx1a, Ccl4, Daw1, Kcnq2, Slfn5, Cort, Scml4, Fmo1, Pcdhb22, Gvin1, Fam161a,
Gm10406, Aqp7, Catsperg2, Cacng5, Parail, Robo4, Rims1, Rassf10, A430093F15Rik, Gpr85, Mgl2, 4930456L15Rik, Acsl6, 1110028F18Rik, Rasef, Plk5, Itgax, Syndig1, Sertm1, Trim17, Plekhd1, Gpr84, Prss43, Kcnj11, 4930467D21Rik,
1700031F05Rik, Adss1, Acoxl, Hoxd3, Dao, Pstpip2, Scn10a, Cct8l1, Kcng1, Nhlrc1, Atp8a2, Chrna1, P2ry1, Reg1, Slc46a1, 1700011L22Rik, Cntnap3, Fut7, Akap6, Mat1a, Iigp1, Lman1l, Tnfrsf11a, Habp2, Gm6994,
Cacna1f, Slc43a2, Vstm2a, Arhgap4, Gdap1l1, Cdc50b, Clic5, Masp1, Adra1b, Bbs12, Lmbrd2, Calca, 9330020H09Rik, Gm16576, 6430548M08Rik, Tie1, B3galt1, Speer4a2, Srpx, Shisa9, Gsg1, 4933405L10Rik, Pcdhb7, Atcay, Lhx8,
Cd300lb, Nrip3, Rep15, Btg4, Foxn4, Slamf1, Slc1a4, Arpp21, Tmem74b, C5ar1, Nphs2, Ccl12, L3mbtl4, Gm6568, Hgd, Mzf1, Zkscan7, Grik1, Zfp964, 6530402F18Rik, Stac2, A930005H10Rik, Lamb3, Otub2, Mrgpre,
Epn3, Pik3r6, A330033J07Rik, Tmem132d, Colgalt2, Ifi204, Ttpa, Dok3, Scn11a, Cnfn, Tshr, Hoxc6, Cpa6, Pdf, Gm826, Rasgef1c, Zfp696, Hck, Drc1, Fzd6, Ebf2, Upp1, Awat2, Zfp558, 1700034H15Rik,
Hecw1, Rnf208, Gfod1, Gltpd2, Fam227a, Prodh2, Amelx, Cimip2b, Card11, Fsd2, 2810459M11Rik, Gm5127, Dmrtb1, Epyc, Ddx60, Hoxb3, 4930417O22Rik, Mab21l3, Klb, Rhobtb2, Opcml, Magee1, Dnaaf1, Hpd, Nobox,
Nfatc4, 4922502N22Rik, Cyp4x1, Unc5c, 1700034J05Rik, Myl1, Slc6a12, Vwce, Muc2, Slc6a11, C130083M11Rik, Xdh, Astn1, Tyw2, Cpne6, Sit1, 4930404H11Rik, Kctd11, Amigo1, Kcnj15, Prelp, Ms4a4c, Rbm45, Mmp19, Gm10804,
Abca16, Tnf, Ifit1, Mroh8, Hsd17b11, Samd7, Nsg2, Adora2b, Cer1, Gstt3, Zfp11, Gm5069, Nynrin, Itih3, Srl, Sema6b, Ppef2, Pla1a, Zscan12, Stmnd1, Clec14a, 9130008F23Rik, Adamtsl3, Spata2l, Tmod1,
Gdpd4, Itgad, Ltc4s, Ankrd1, Cadps, Unc13d, Cdh6, Mybpc3, Gimap8, Steap2, Speer4a1, Rimkla, Smco2, Lrfn5, Elavl3, Fam229a, Chrnb4, 1700048O20Rik, Grem2, Tmie, Cacna2d3, 4930405A21Rik, Wbp2nl, Jpx, Apold1,
Cacna1b, Pxt1, Npas2, Gm6525, Pax5, Armc12, Slfn3, Selp, Stradb, Ctnna2, Mpped1, Acot4, Ccin, Bmp8b, Ccl22, Crip3, Sfrp5, Syt9, Ntf5, Zfp521, Rnf152, H2-Oa, Olig1, 6530411M01Rik, Pkdrej,
Trim54, Rhox6, Zbtb7b, Resp18, Espnl, Sell, Mbd3l2, Adamts3, 4930581F22Rik, H2-M5, Csf3r, Rab26, Iigp1c, Slpi, Ccdc62, Foxc1, Zfp456, Klre1, Xkr4, Gckr, Gen1, Patl2, Zfp524, Tssk1, Tmem235,
Fut4, Eomes, L1td1, Rasal1, Myh7, Myh8, Gna14, Zfp641, Bnipl, Fbxl8, Nfam1, Magea2, Ppargc1b, Fndc7, 2810047C21Rik1, Krt40, Myoc, Tnfsf15, Ccdc13, Capn1, Klk9, Tmem238, Gm15413, Gucy2g, Stk36,
Sytl4, Inpp5j, Zfp940, Zfp1008, A730056A06Rik, Dgki, Chit1, Rgs22, Oas1b, Kctd19, Prom1, Pnpla1, Lrrn1, 2410012E07Rik, Klhdc8a, Slitrk2, Gm10619, Atp4a, 1700031P21Rik, Otop1, Hddc3, Zfp429, Tmem82, Bst1, Lrrc55,
Paqr9, Gprc5d, Cyp19a1, Tal1, Cabp1, Cd6, Ptchd4, Baiap3, 2810442N19Rik, Mgat5b, Ms4a6d, Swsap1, H2-Q2, Dll4, Trpa1, Ccdc33, Rec8, 3830408C21Rik, Tatdn2, Atrip, Kl, Gm14305, Gpr141, Dusp23, Gpr65,
Slc24a2, Plin5, Tnfrsf13b, 1700123M08Rik, Vwde, A530064D06Rik, Sp9, Wfdc15b, Abcg3, Mpzl3, Lpo, Nadsyn1, 1810010H24Rik, Scn2b, Chst9, Vwa7, Chrnb1, Map6d1, Zfp870, 5730409E04Rik, Klrk1, Irs4, Slc22a16, A830082N09Rik, Slc26a5,
Zfp786, Zfp619, Ccl3, Celf5, Cd40lg, Cntn1, Mesp1, Khdc1a, BC048644, 4930417O13Rik, Mir1933, Fkrp, Trpm2, Tbccd1, Rhox2c, Spata21, Pcdhb9, Gpr156, Arl13a, Rrh, Dcdc2a, Ehhadh, Fut2, Myo1f, Gpr176,
Zfp300, Esr2, Tspan15, 1700001K19Rik, Cyp4f14, Lhfpl4, C1ql4, Slc38a11, Bcl2l15, Sox10, Medag, 2610507I01Rik, Airim, Scrn3, Hdac8, Psmb8, Cysltr2, Pdcd1, Prrt3, Mycbpap, Dach1, Atp1a4, Cabyr, Gdpd3, Igfn1

Perturbed factor: Bud31 (DataSet_11_321)
